# Resveratrol_NCI-H2030

Organism: Homo sapiens
Source: Harmonizome dataset Tahoe Therapeutics Tahoe 100M Perturbation Atlas
Set type: drug perturbation
Association: gene-drug perturbation associations by differential expression of gene following drug perturbation
Measurement: gene expression by RNA-seq

Resveratrol perturbation in NCI-H2030 cell line (Tahoe Therapeutics)

Increased expression (100):
FTH1, AKAP12, IGFBP3, SAMD4A, KTN1, FNDC3B, PITPNC1, ATXN1, MCL1, SOD2, TBC1D8, UBASH3B, ZSWIM6, KIAA0319, DOCK4, MYOF, HIVEP2, RICTOR, EGFR, SPIRE1, PCBP2, BMP6, GBE1, HNRNPA1, POLR2A,
MACF1, FAM107B, ELL2, NCEH1, SMAD3, FMNL2, WAC, APLP2, RB1CC1, RUNX1, GLS2, EEF1A1, CYTH1, PPFIBP1, MAP4K4, TAF15, IMMP2L, PLOD2, MYH9, ARIH1, BNIP3L, AGAP1, BTBD9, LPP, EDIL3,
PDE4D, TPM3, AGO2, MED13, ETS1, DIAPH1, HERC4, TRIO, RPL3, ABTB2, ARHGAP26, MYO1E, PTPRM, BIRC6, TIPARP, NUMB, NFAT5, KIF13A, MGAT5, SNX14, PTPRJ, FOXO3, SMOC1, BIRC3, PFKP,
SPOCK1, GALNT2, CHD1, SCAF8, PHIP, ITGAV, COPA, BRWD1, ASAP2, FBXL20, ITGB5, SLMAP, GRB10, HIBADH, GOLGA4, ANKRD12, CYP1B1, SNX9, UAP1, AKAP13, PPP1R15A, UMAD1, NCOA2, HSPA8, EPAS1

Decreased expression (100):
TMSB10, TXNRD1, HSP90AA1, PM20D1, FTL, ROBO2, HSPA5, HDAC9, TFPI2, PTMA, SLC38A2, RPS4Y1, IGF2, PABPC1, GRAMD1B, NQO1, RAD21, BICC1, WDR43, FGB, MKLN1, ASPH, CAVIN1, ECT2, ERO1A,
MYL12B, KCNQ5, SEMA3A, S100A6, BASP1, YBX3, CAP1, RPS21, RSL1D1, RPL19, MTHFD1L, AHR, XRCC5, SCD, MBNL1, THBS1, ACACA, AP2B1, RPL35A, SERF2, HNRNPA2B1, TM4SF1, LDHA, THSD4, PAWR,
SYNE2, EIF5B, STC1, SLC7A11, KYNU, LAPTM4A, NRG1, TPI1, VDAC1, ENO1, ATP5F1B, RHEB, NEGR1, YWHAE, SLC25A5, TPM4, CALM2, BHLHE40, BIRC2, CITED2, CYRIB, GARS1, HIF1A, NUCKS1, RPS24,
MYL12A, HNRNPU, TPT1, RPL23, RERE, FGG, NOLC1, TUBB, IGFBP4, COL4A5, PFDN2, MTHFD2L, ANKRD28, HMGA1, KLF6, ZNF804A, EFNA5, LMNA, ILF2, RHOA, HSP90B1, AK1, ANLN, CHD9, BABAM2
